# LJP005 MDAMB231 24H-XMD16-144-0.37

Organism: Homo sapiens
Source: Enrichr library LINCS L1000 Chem Pert
Set type: genes differentially expressed after treatment with a drug or compound
Resource: https://clue.io/

Up-regulated or higher (7):
CLDN10, SLC1A4, MYO6, MAOB, CYP1B1, WIPI1, PHLDA1

Down-regulated or lower (19):
- CFH (complement factor H)
- COL3A1 (collagen type III alpha 1 chain)
- DICER1 (dicer 1, ribonuclease III)
- DPYD (dihydropyrimidine dehydrogenase)
- FXYD3 (FXYD domain containing ion transport regulator 3)
- GBP1 (guanylate binding protein 1)
- GINS1 (GINS complex subunit 1)
- GUCY1A1 (guanylate cyclase 1 soluble subunit alpha 1)
- IFI16 (interferon gamma inducible protein 16)
- IFITM1 (interferon induced transmembrane protein 1)
- IGLL1 (immunoglobulin lambda like polypeptide 1)
- KLF4 (KLF transcription factor 4)
- LEF1 (lymphoid enhancer binding factor 1)
- LGALS3BP (galectin 3 binding protein)
- MAFB (MAF bZIP transcription factor B)
- MCM7 (minichromosome maintenance complex component 7)
- RGS5 (regulator of G protein signaling 5)
- RRM2 (ribonucleotide reductase regulatory subunit M2)
- SPON2 (spondin 2)
